# SARS-CoV MA15_Day1-PFU-10^5_None_GSE33266

Organism: Homo sapiens
Source: Harmonizome dataset GEO Signatures of Differentially Expressed Genes for Viral Infections
Set type: virus perturbation
Association: gene-virus associations by differential expression of gene following viral infection
Measurement: gene expression by microarray

Increased expression (300):
ARHGAP28, PAFAH1B1, CCDC40, LOC728392, BMS1P1, MAP1LC3B, OTUD3, LOC441052, GET3, LOC345576, BAZ2B, PDLIM3, ITPKC, KCNG1, TAFA4, LGI3, NEIL2, MAP3K15, GGT6, USO1, USP54, FCGBP, CKLF, ORAI1, CABP1,
LDLRAD1, RAB3IL1, NRXN3, GP1BA, FBXO38, LEAP2, FASLG, NANS, ZNF235, PRKAR2B, GDF11, CENPVL1, LRP1B, PREP, FUT9, PLCB2, OR6C68, POLR1HASP, HLA-DRB5, RGMA, DIRAS2, SCN8A, ZNF683, TNRC6C, EPN1,
ANKRD45, TSNAX, MPHOSPH8, CALY, HRC, SLC34A3, TCN2, ZNF512B, PLEKHG2, ECHDC2, CDKL3, PDE5A, TMEM156, ELL, LOC646778, SIGLEC10, AHSG, GFPT2, ZNF626, DUX1, RSL24D1, TMEM196, TLE2, TFDP1, STAR,
ATP8B1, CARNS1, ATP5MGL, ZNF711, PRPF40B, TBL2, ALG10, IFI16, ZNF507, ZNF780B, GOLPH3L, TESMIN, FBXL20, CALCB, C17orf67, KLHL6, FAM25C, SAA1, H3C10, CHCT1, PABPC4, CDHR1, ICAM5, CIT, CCDC191,
KCNJ16, PHF1, ADD1, NKX6-3, RSPH3, CBX3P2, KPNB1, SNX7, KIR3DL1, DGKQ, A1BG-AS1, HIVEP2, PCYT2, IL11, LDLRAD3, CDR2, KLHL34, FBXW8, ARMC8, CXCR3, TP53TG3, ZXDB, LUM, CELA2B, SNAP23,
CLPS, PLA2G2A, TAS2R31, ARL14EP, GET4, GLRA2, TFR2, SUN5, KLRG1, PSMD13, LOC219690, GNPNAT1, ZNF577, NDUFV1, MLH3, NUP160, HDGFL3, HIP1R, SYNJ1, FZD4, MITF, RIMS1, EN1, DHX58, CHD9,
TXNDC12, ARHGAP20, PRRX1, SIRAL2, FERRY3, CCDC158, PLAAT5, SLC38A10, NKIRAS1, C1R, THY1, PTPRH, HPS6, FLJ44896, TCF15, SLMAP, LCOR, PRDM11, CCDC47, C11ORF48, UBL7, HDIP1, ASF1B, RHOV, CCL20,
ITGA7, NDE1, ZNF407, COPS9, CBY1, MOSPD2, CCDC89, CIP2A, FOS, EIF1AX, PCGF2, PSME3IP1, LOC401317, STRADB, LPIN3, S100A10, CSTA, GRN, RPL10, COL4A4, SMYD3, SELP, RRN3, BBLN, AKAP10,
NPY6RP, MED30, ARL4D, PPP1R12C, CARD8, FAM149B1, NQO1, MARCKSL1, CKMT1B, PRSS22, ADAMTS19, EHD2, H1-1, CHST5, SEMA4A, B9D1, DOCK2, LIPE, LIMS2, KPNA1, BIK, FST, ANKRD39, AFP, NPHS1,
ERLEC1, ADAM18, OR8A1, ZNF408, SGTB, ZNF213, PCDHB6, RUNDC1, PAPLN, NIPAL2, GM2A, POLR2C, TATDN3, MBTPS2, AP1S2, FOXN2, VN2R1P, SNRPE, LOC202181, PDX1, NEU1, CATX-1, COXFA4, PKHD1L1, KCMF1,
ZNF44, IL13RA2, ZNF761, CAMK1D, DNAJB1, PLA2G4C, TCEANC, TEKT5, GRM8, COPS3, ITGAL, HOXC10, CEP295, NUDCD2, CIAO2B, C8orf34, TGFA, UBE2U, MAGEB2, EBF4, STX2, TMEM100, CDK5R1, TMEM86A, RUNX2,
TBC1D4, BTBD17, ZNF383, CWH43, SAXO2, AKAP13, GTPBP2, SETD6, TRIB1, MT1G, SEH1L, VSIG10, HEMGN, PCDHA10, ZMIZ1, DHH, BRCC3, ADH1C, PTDSS1, ECT2, DHFR2, SLC25A30, TNR, LDHC, CLSTN2

Decreased expression (300):
PTPRQ, FHL2, PATL2, LHB, CHRNA2, BTC, IL36RN, LOC100130560, BYSL, GNE, STYXL1, PLAU, GP6, CSPP1, PITPNB, SPIC, CYREN, LRP6, FHOD3, TRMT2B, ARMCX1, SUGT1P3, EIF2B1, MRPS22, ENG,
UGT1A6, TRDN, AKAP3, PHLDB1, TAF7L, TAAR8, S100P, LRRC17, FABP3, TBC1D27P, ANGPTL1, TRIM52, NUP85, TNFSF9, TUBAL3, STAG2, PCBP2, C4orf46, WDR20, DPY30, USP8, PRPF38A, TRMT6, ADAMTSL4, SLC10A4,
HDDC2, FSCN3, FGF3, HTR3A, PUS10, MX2, CDK11B, ADSL, C1orf21, TCERG1L, WNT3, NGEF, LCE1A, MIR646HG, LOC646708, CAPG, BCL2L14, POLR1HASP, AACS, CAPN11, FMOD, MAGEA1, MTX1, CCDC106, KIR2DL3,
RDH14, ARHGAP24, CIBAR2, OR8D1, TUBA3E, GPR33, ICA1, VDAC1, KCNG3, MRPS10, RHPN1, C4A, DLEU7, ZNF440, DGKE, H4C2, ELMO3, KATNAL1, ATAD1, TMEM59L, HOXB2, EPHX1, CDKN2D, C3, ANAPC10,
RHOC, RFX7, CACNB1, HES6, BPIFC, LOC283710, SNX13, PAQR6, AGR2, SLC6A2, AFG2B, GPX2, USF2, ARK2N, MYO18B, LOC100505622, ACP2, COQ6, ATP6V0A2, CDH24, SEC14L1, AKIP1, PCDHGA9, ARHGAP31, AGXT,
EIPR1, SNX17, CEL, CYP2U1, TPP1, BLOC1S4, GATAD2A, MAFB, SIX5, UBTF, ARF5, UBE2R2, ATL3, OR51B6, KCNN2, FSD1, NDST3, CFAP126, CEP192, CPNE7, CES5A, AGPAT2, FDXACB1, GSPT1, TUBB3,
FAM174C, MYO6, AARS2, GALK2, RCOR1, SLFN11, QNG1, NYNRIN, TTPAL, LRP2, LPCAT2, TOM1L2, LOC100147773, GOPC, DDX52, MCEE, ATRN, FAM193B, AMD1, NCS1, SSBP1, NEU4, BHLHE40, IL10RA, GABPB1,
YIPF2, UBXN11, SOWAHA, HINT2, EGFL6, SLC16A6, CRK, PIGL, CCN2, REV1, RPL14, ZNF274, FHIP1A, SELENOH, JMJD1C, PPP3R2, KCNV2, CHRDL2, MFAP5, PHACTR3, PRR3, H4C4, FAM95B1, LRRIQ4, IFITM2,
RNF112, KIF2B, TBC1D30, PYGO2, SNX11, MPP4, TNNI3K, ZNF107, RETN, ZNF71, PI16, CDC27, NRTN, CSDC2, JAM3, SLC3A2, DNAL4, NLGN2, SRM, OST4, RIOX2, SLC25A26, LGALS7, SULT1C4, ZBED4,
MYEF2, MACF1, AMBN, PACS2, KHDRBS1, ADAM3A, MGRN1, KIRREL2, NUDT15, TRIM39, NLRP6, SFXN5, MEGF9, DENND1B, ARID3A, MINDY1, FXYD2, NME6, CD247, ZNF217, ARGLU1, FAM111A, XTBD1, ZIK1, ZNF134,
APTX, OOEP, CCNB1, FRS2, ASB1, KIF1C, PLCD1, BRPF3, HYCC2, RDH8, LPCAT3, CXCL3, PLEKHA8, ST6GALNAC2, FIZ1, PLSCR3, SOX14, AANAT, POU2AF3, RAD52, NUDT12, CLEC14A, UPP1, LYPD5, CAPN2,
DDX4, FASTKD5, RNF157, ZBTB25, LRIG1, TCIRG1, NUFIP2, SIRPA, IRAK4, FLJ12120, SH2B2, IL9R, ADAMTS20, OR1I1, PPP1R3D, SNHG9, DGCR6L, TPX2, KDR, DYDC2, ADGRE1, DCDC2, ISL2, PRDX1, MGAT5B

Study: GSE33266
Link: http://www.ncbi.nlm.nih.gov/geo/query/acc.cgi?acc=GSE33266
